Gene list: CALR
Species: Homo sapiens
Database: Harmonizome dataset LINCS L1000 CMAP CRISPR Knockout Consensus Signatures
Description: calreticulin. Calreticulin is a multifunctional protein that acts as a major Ca(2+)-binding (storage) protein in the lumen of the endoplasmic reticulum. It is also found in the nucleus, suggesting that it may have a role in transcription regulation. Calreticulin binds to the synthetic peptide KLGFFKR, which is almost identical to an amino acid sequence in the DNA-binding domain of the superfamily of nuclear receptors. Calreticulin binds to antibodies in certain sera of systemic lupus and Sjogren patients which contain anti-Ro/SSA antibodies, it is highly conserved among species, and it is located in the endoplasmic and sarcoplasmic reticulum where it may bind calcium. The amino terminus of calreticulin interacts with the DNA-binding domain of the glucocorticoid receptor and prevents the receptor from binding to its specific glucocorticoid response element. Calreticulin can inhibit the binding of androgen receptor to its hormone-responsive DNA element and can inhibit androgen receptor and retinoic acid receptor transcriptional activities in vivo, as well as retinoic acid-induced neuronal differentiation. Thus, calreticulin can act as an important modulator of the regulation of gene transcription by nuclear hormone receptors. Systemic lupus erythematosus is associated with increased autoantibody titers against calreticulin but calreticulin is not a Ro/SS-A antigen. Earlier papers referred to calreticulin as an Ro/SS-A antigen but this was later disproven. Increased autoantibody titer against human calreticulin is found in infants with complete congenital heart block of both the IgG and IgM classes. [provided by RefSeq, Jul 2008] (NCBI Entrez Gene Database, 811)
Link: https://ncbi.nlm.nih.gov/gene/811
Set type: gene perturbation
Association: gene-gene associations by differential expression of gene A following perturbation of gene B
Measurement: gene expression by L1000 assay

Increased expression (249):
STK10 JCHAIN RPS4Y1 LCP1 CEBPA FASN DPYD RB1 ZBTB18 TMEM158 PLXNC1 CXCL14 SRGN SERPINF1 TMT1A LUM CASP1 KDM5D EIF1AY CDKN2C RTN1 PTGER4 H2AZ2 PDGFRL SUB1
CD320 LGALS13 CCP110 CDC7 ADH1B RARRES2 ITGA4 NCAPD3 CEP170 ZW10 MPHOSPH9 PDLIM3 CKAP2 NETO2 CACNA2D2 CITED1 NELL2 POSTN PRC1 SLIT2 IGFBP2 CX3CR1 COL3A1 DCXR RPA3
KCTD12 TXNDC9 LEPR EXT1 SPON2 DLGAP5 LSM5 CDH1 SCUBE2 NEFH LIMCH1 INSIG1 GAS1 ASS1 CPE F12 HBB ZCCHC24 DEGS1 PRDX2 SSX2IP PCCB PTN CPVL PTTG1
CD36 CDC20 TAF5 RTN2 CLGN RAD23B LMNB1 BCHE GYG1 MYO1F KIF20A NAV3 CCNF TMX4 SERPINE2 APOC1 MECOM CD302 NMU PRR7 FGL2 PKIA LAMC1 MXRA8 PRKAR2B
KIF14 THAP12 CXCL9 XK CRY1 RSBN1 MTARC1 ALG8 DCPS DNMT3B LBR C2CD5 CHN2 WWC3 CEP15 PBX3 IGF1 CCNB1 CCL5 GGH CD93 POLE2 ARHGAP19 ELOVL5 BEX3
CXCL12 PTGS2 CTSK PAK1 TYROBP PTGIS RAD21 CES1 CPA3 CD48 SFRP4 FCER1A TMEM176B EMP2 CBS LYPLA1 MAOA ATMIN CD300A HBD KIF1A RAD51AP1 LCP2 ACAT1 DIPK1A
HABP2 CELF2 LGALS3BP DEPDC1 FRZB HMMR XYLT1 ZIC1 ADCY7 RGS4 DENND1B SERPING1 PIK3CD SAMSN1 SIDT2 TARBP1 LSP1 AZGP1 KIF18B EIF4E GABRE NPM3 BNC2 FAM216A ACSL4
ARMCX1 CCR2 FBLN1 TMEM106C LRRC8D PCP4 SLPI SLC43A3 DEK DDX3Y CKAP4 SLC37A4 PBK RXRA PJA2 OLFM1 LPAR6 ADARB1 PTPRC MAGEA3 SPDL1 NSD2 MBL2 MS4A6A PPP2R1B
PLA2G2A USP9Y C4BPA PTP4A2 SLC2A4RG KIF15 ANKS1A CAMK2B TIMP3 BUB1 BAHCC1 MYBL1 PER3 ASPM UBE2N HLA-DPA1 OTULINL PDGFRA TARDBP POLR3B CAVIN3 NIBAN1 EXPH5 FABP4 PYCARD
CHEK2 CHRDL1 CLDN3 SUZ12 PLAT TSPAN7 SKIC3 ATP11B SEMA4C FKBP10 FOXM1 WIPF1 STAU2 INPP5A DCN NAV2 KLRB1 HSD17B6 PLEK ANPEP CHST12 SLC25A15 CENPE HSPA13

Decreased expression (250):
CRIP1, CDKN1A, XIC, AGR2, S100P, CLDN10, KYNU, CEACAM6, CXCL5, SLC1A1, GCNT3, RHOB, MEF2C, TLCD3A, TFF1, MUC5B, PERP, EZR, MAP7, SAT1, MARCKSL1, SIRT3, MVP, GPRC5A, ECM1,
QPCT, S100A10, TNIP1, FTH1, GSTP1, DRC9, FOXG1, IARS2, CCNA2, ISG20, ID3, CEBPB, SERPINB2, CSTB, EIF5, FUCA1, FN1, ATF3, NQO1, RELB, ANO1, SALL1, SOX9, YTHDF1, UPK1B,
MT1X, CCN2, SCGB2A1, F2RL1, GSN, CEACAM5, P4HA2, TPD52L1, KRT81, BBOX1, RGS13, HSPA1A, BAALC, HMOX1, MT1F, PSAP, TUBB2A, KRT6A, BID, CYP26B1, EGR1, ABCC3, MCL1, PDK4, HMGCS1,
RGCC, TSPAN8, MAP1LC3B, GADD45A, KLF6, SERPINB5, DAPK1, ITGB4, LTF, SLC6A14, GABRP, TGFA, LAMC2, DKK1, CST1, HOPX, EGR3, SMOX, SRC, RAB11FIP1, MT1G, IL17RB, SERPINA3, DKK3, ALDH1A1,
CD99, TFF2, CCK, SLC7A11, RBKS, EREG, ABLIM1, CAMK2N1, IER3, STXBP2, MAN2A1, CXCL8, ARPP19, RBMS1, COCH, DLG5, SCGB2A2, KLF4, INAVA, SIK1, BIK, DSP, HSPH1, SLC3A2, BHLHE41,
AKR1C3, CHI3L2, UBE2L6, RNASET2, STAG3, MUC5AC, EGR2, NEAT1, OSBPL2, DNAJA1, S100A14, ADM, PFKP, AMIGO2, TNFAIP2, DLX5, CHST15, ENC1, MT1M, SCGB1D2, ABHD6, PLPP3, SGK1, PCNA, SPRR2B,
PMAIP1, NLRP2, IRS1, FGF13, PAPSS2, FOXC1, SERPINB7, SMAD3, LGALS2, FDXR, ZDHHC11, RAMP1, CLDN1, PRDX1, EMP1, ITGA6, POU2AF1, AKAP12, KRAS, GAPDH, MAOB, S100A7, GRN, NR0B1, CXCL2,
BMP2, PMEPA1, UFM1, PI3, TM4SF20, SERPINB1, HOMER3, GLG1, STOM, KCNN4, CTSA, CDH13, GOLM1, CCNB1IP1, ELF1, DYNC1I1, DDIT3, S100A11, EIF2S3, NFATC3, PEG3, CEACAM1, AQP4, SLC47A1, CYP24A1,
SLC39A14, PCDH9, RAB9A, DNAJB1, POLDIP2, CRCT1, MET, APOL2, CRISP3, NDP, ZMAT3, ZBTB38, OFD1, BAMBI, EMX2, SERPINA5, CTSH, YBX3, MAFB, ASCC1, NBPF10, CD40, GADD45B, AREG, MSX1,
PLAUR, LY6D, TNFRSF10B, OXSR1, TNFAIP1, CXCL3, JAK1, RFTN1, CD79A, KCNN3, RAB40B, SULT1C2, GMDS, RAB25, SH3BGR, LBH, TIPARP, NEBL, GPR137B, MYO5C, GLUL, TCTN2, AIM2, ETNPPL, NCF1C
